Cryptotanshinone
Homo sapiens, Enrichr library LINCS L1000 Chem Pert Consensus Sigs

Set type: genes differentially expressed after treatment with a drug or compound
Resource: https://maayanlab.cloud/sigcom-lincs/#/Download

Up-regulated or higher (244):
MT1F, BPI, SOX11, COL4A5, NRN1, PRTN3, COG7, NAV2, PTGDS, DEFA4, CCR7, PLP1, CXCL9, PMEL, TBC1D4, TNC, SNCA, SLC7A11, SAV1, CRELD2, CHL1, NEBL, TARBP1, AKAP12, PJA2,
AUTS2, DDIT4, DCLK1, SEPHS1, TUBB, RAB14, CDC123, KRT5, CYP1A1, ARL6IP5, LTF, IFITM1, TCF4, RNF167, NEFH, NSG1, MT1HL1, CSRP2, KRT17, APOD, FABP5, MTF2, MT1E, MMP8, GAL,
RNASE3, RARRES1, NAV3, ASPH, CCN3, SIRT3, SOBP, ALCAM, GPD1L, MAGI2, GSDME, TACSTD2, ENPP4, DAZAP2, ANO10, RPA2, FAM171A1, SLC12A1, SSBP2, TRPC1, PBX3, WFDC2, CTBP2, ITM2A, KAZN,
ARMCX2, COL6A3, ZFP36L1, PEG3, ZBTB38, E2F2, SELL, ASAP2, CKAP4, DEFB1, ZIC1, MLF1, C1RL, IGFBP4, CST7, PTN, NAP1L3, VAT1, CD74, PRG2, ELANE, MT1G, CXCL12, MAL, PTGS2,
PHGDH, SMARCA1, BHLHE41, PDE8B, GPM6B, PDE1A, AKR1B10, CLEC2D, ASPA, IFNG, GPC4, CXCL1, S100A7, ATP1A1, SCGB2A1, TYRP1, ATP6V0E2, KIF5C, PSAT1, S100A6, TTC3, GOLGA8A, HDGFL3, PBX1, ARG1,
SMCO4, CEACAM8, TCN1, SERPINI1, BLNK, SELENOP, CAPN3, NFKB1, TNFAIP3, PFKP, IGLL1, CXADR, CORO2B, AZU1, CD59, SLC25A36, MS4A3, SGCE, CD9, NPY, GBP1, CSGALNACT1, HLA-B, CD27, MSRB2,
CH25H, CLDN8, TBC1D16, STAT1, PRKCA, SPOCK1, EREG, UST, TNIK, SOX10, NPIPA1, EIF4G3, NUCKS1, RABGAP1L, CLC, LGALS3BP, TIMP4, LPAR1, KRT81, BAG2, RASSF2, PRKCQ, PADI2, TCTA, CRABP2,
COPS7A, PEBP1, RAB6B, RGS1, ANXA3, MEF2C, CSTA, ABCA8, SERPINB9, SPRR3, GSTP1, CLU, PYCR1, NTRK2, LAMP3, ABCG2, MT1H, IPCEF1, HLA-DRA, THBD, MAN1C1, ID3, IFITM3, PFN2, UCHL1,
GLT8D1, ADD3, AKR1B1, RCAN1, SH3BGR, TIMM22, IFI44L, VPREB1, MAGED2, HACD1, BMP4, NTS, SH3YL1, CDK14, S100A2, LYST, CCL4, AGO3, TMEM45A, PEG10, AGTR1, DIPK1A, CFD, IFITM2, S100A9,
SCGB2A2, MT2A, GLDC, MT1X, GPR183, RELB, CD81, SLC4A4, KYNU, IMPDH2, NVL, TF, CTSG, SELE, PDE4B, BASP1, IGSF3, GALNT14, P4HTM

Down-regulated or lower (244):
ABHD3, ACP5, ADAM9, ADGRG6, AGPAT2, AKR1C3, ANGPT1, ANXA4, ARHGEF40, ASPN, ATF3, ATP2A3, BGN, BSG, C4BPA, CASP1, CASP10, CASP8, CCN1, CCNG2, CD46, CD55, CDC25B, CDCA4, CEACAM5,
CEP57, CES1, CES3, CHMP4A, CHN1, CISH, CKAP2, CKS2, CLCA1, COL10A1, COL2A1, COQ8A, CRKL, CRP, CTSE, CTSZ, CXCL2, CYP3A5, DAB2, DACH1, DCPH1, DHRS2, DLC1, DMBT1, DNAJA2,
DSP, DUSP11, DUSP5, EEF1A2, EFNA1, EIF1AY, EIF3M, EIF4G1, ELF4, ELN, ELOC, EMP1, ETFA, EXT1, FABP6, FASN, FBLN2, FGD6, FGFR3, FILIP1L, FKBP1B, FOXD1, FRG1, FZD5, FZD6,
GALNT6, GCH1, GCNT3, GDPD5, GLRX2, GLS, GUK1, HABP2, HBB, HEPH, HERPUD1, HLA-DQA1, HMGB3, HOPX, HOXC6, HPCAL1, HPGD, HSD17B2, HSPA1A, HSPA6, HSPB8, ICAM2, IER5, IL13RA2, IL1R2,
IL1RAP, INHBA, IRS1, ISYNA1, ITGA4, ITGA6, ITPR3, KDM5D, KLHDC2, KRT19, LACTB2, LAMP5, LGALS1, LGALS4, LGR4, LIMS1, LPCAT1, LPIN1, LPL, LY6E, LYPD1, MAGEA1, MAGEA12, MAGEA3, MAGEA4,
MAGEA6, MAP4K3, MARCO, MBOAT7, MCTP2, MCTS1, MDK, MEOX1, MFGE8, MFHAS1, MGLL, MMP11, MOB4, MOK, MOXD1, MPC2, MS4A6A, MSLN, MUC13, MUC5B, MYBL1, NCOA2, NDP, NEK2, NETO2,
NFATC3, NHERF1, NNMT, NOTCH1, NOTCH2NLA, NPRL2, NRCAM, NUSAP1, OLFM4, PCDH17, PDGFC, PDZD2, PELI1, PFDN4, PHTF2, PIEZO1, PKP2, PLCB1, PLEKHM1, PLIN2, PLXNA2, PMM2, PNKP, POLR3C, POSTN,
PPP1CB, PRDX2, PROM1, PSMA6, PSMC3, PSMC6, PTP4A3, PYCARD, RAB11FIP1, RAD21, RALA, RAMP1, RARRES2, RASGRP1, RBM3, RCOR1, RIPK4, RNF6, RPS4Y1, RRM2, RRS1, RSAD2, RSL24D1, SCAF11, SCD,
SCD5, SDC1, SDS, SERPINA1, SFTPA2, SHB, SIL1, SLC12A7, SLC20A1, SLC24A3, SLC30A1, SLC38A2, SLCO4A1, SLIT2, SNAP23, SPINK1, SPINT1, SPON2, ST6GALNAC5, TENT4A, TENT5A, TEX30, TFF3, TGFB1, TGM2,
THBS1, TM4SF4, TMEM158, TMEM176B, TMEM70, TNNT1, TPRKB, TRH, TRIB3, TSPAN13, TST, TTC39A, TXNDC9, TYROBP, UBE2S, UNC50, VNN1, WASHC4, ZNF217
